Organism: Homo sapiens
Source: Enrichr library LINCS L1000 Chem Pert
Set type: genes differentially expressed after treatment with a drug or compound
Resource: https://clue.io/

Up-regulated or higher (43):
UBQLN2, LHCGR, ARID5B, BIRC5, MIA2, CLU, ARG2, PSRC1, CCNB1, CDC14B, BCL7C, TAX1BP1, CAPN6, TGFB1I1, ABI2, CARMIL1, KLF3-AS1, KCND3, KIF22, SEC63, CAPN10, EI24, INPP4A, GPD2, ATP6V1C1,
AURKA, CACNA1G, IMPDH1, WSB1, SYNE2, DGCR6L, CD40, BTN3A2, EXOSC4, ADH5, ENSA, CACNG5, IGHM, CDKN1A, CERS4, HTR5A, CXCR4, MEAK7

Down-regulated or lower (36):
KLHL21, EML3, TXNL4B, CYLD, DCTN3, MYO10, CAV1, IGFBP1, POLD4, GAR1, CD164, CDK10, NOP14-AS1, ICAM3, ASCC3, ITGA5, AGL, AHSA1, FKBP4, DPY19L2P2, MMP1, ANXA11, BABAM2, ITGA6, DDX47,
HDLBP, CSGALNACT2, CNMD, EGFL6, CA12, ARHGAP26, SGF29, CLN3, CTNNA1, EPHA3, CYP2C9

Gene set: CPC017 MCF7 6H-pd 407824-10.0
